Salicylic acid_HEC-1-A
Homo sapiens, Harmonizome dataset Tahoe Therapeutics Tahoe 100M Perturbation Atlas

Salicylic acid perturbation in HEC-1-A cell line (Tahoe Therapeutics)

Set type: drug perturbation
Association: gene-drug perturbation associations by differential expression of gene following drug perturbation
Measurement: gene expression by RNA-seq

Increased expression (100):
PRELID2, ASPH, AGAP1, RAD51B, GBE1, LPP, FHIT, PSD3, IMMP2L, HMGA2, FNDC3B, AHNAK, ATXN1, OSBPL10, HIVEP2, SVIL, EGFR, SMYD3, LAMC2, UBE2E2, PLEC, TBC1D22A, PAX8, TRIO, BRIP1,
SIPA1L3, INTS6, SMAD3, ITGA3, MYH9, VCL, PCSK5, TBC1D5, SEPTIN9, MACROD2, EXOC4, DCBLD2, DLC1, TEAD1, ZBTB20, CREB5, WWOX, ECT2, SPTAN1, RUNX1, CD44, EXT1, CTBP2, ERC1, DIAPH3,
LAMA4, DOCK1, IGFBP3, PATJ, DENND1A, GPR39, NEDD4L, TTC3, FLNA, PARP4, ANKRD36, BBS9, ZNF638, LAMB3, ASAP2, MYO1E, SPATA13, LAMC1, SHANK2, CMIP, THSD4, MBD5, RNF213, ANKRD11, FNIP1,
LINGO2, CHST15, RBMS3, SPTBN1, UBASH3B, LRBA, EHBP1, PMEPA1, HERC4, ASAP1, ALCAM, ABTB2, TANC2, SUMF1, FLNB, UACA, HNRNPA2B1, TNIK, ITGB8, BICD1, ITGA6, MYOF, TBC1D8, MACF1, KRT86

Decreased expression (100):
- GAPDH (glyceraldehyde-3-phosphate dehydrogenase)
- FTL (ferritin light chain)
- B2M (beta-2-microglobulin)
- PTMA (prothymosin alpha)
- TPT1 (tumor protein, translationally-controlled 1)
- RPS6 (ribosomal protein S6)
- RPS8 (ribosomal protein S8)
- TMSB10 (thymosin beta 10)
- PABPC1 (poly(A) binding protein cytoplasmic 1)
- RPS19 (ribosomal protein S19)
- GOLGA4 (golgin A4)
- MT2A (metallothionein 2A)
- RPS27A (ribosomal protein S27a)
- RPL12 (ribosomal protein L12)
- RPS12 (ribosomal protein S12)
- RPL19 (ribosomal protein L19)
- TOP2A (DNA topoisomerase II alpha)
- RPL23 (ribosomal protein L23)
- UBC (ubiquitin C)
- ACTG1 (actin gamma 1)
- SEPTIN7 (septin 7)
- RPL9 (ribosomal protein L9)
- RPL32 (ribosomal protein L32)
- RPL31 (ribosomal protein L31)
- RPL26 (ribosomal protein L26)
- RPLP1 (ribosomal protein lateral stalk subunit P1)
- RPS5 (ribosomal protein S5)
- RPS3 (ribosomal protein S3)
- EIF1 (eukaryotic translation initiation factor 1)
- MATR3 (matrin 3)
- RPLP2 (ribosomal protein lateral stalk subunit P2)
- SET (SET nuclear proto-oncogene)
- RACK1 (receptor for activated C kinase 1)
- ARL6IP1 (ARL6 interacting reticulophagy regulator 1)
- RPL35A (ribosomal protein L35a)
- RPL11 (ribosomal protein L11)
- PCBP2 (poly(rC) binding protein 2)
- RPLP0 (ribosomal protein lateral stalk subunit P0)
- ZNF292 (zinc finger protein 292)
- RPL28 (ribosomal protein L28)
- RPL34 (ribosomal protein L34)
- S100A6 (S100 calcium binding protein A6)
- NUCKS1 (nuclear casein kinase and cyclin dependent kinase substrate 1)
- UGCG (UDP-glucose ceramide glucosyltransferase)
- RPS2 (ribosomal protein S2)
- PTP4A2 (protein tyrosine phosphatase 4A2)
- RPS24 (ribosomal protein S24)
- NPM1 (nucleophosmin 1)
- RPS14 (ribosomal protein S14)
- RPL35 (ribosomal protein L35)
- S100A9 (S100 calcium binding protein A9)
- RPL5 (ribosomal protein L5)
- MAP3K2 (mitogen-activated protein kinase kinase kinase 2)
- RNF145 (ring finger protein 145)
- HSP90AB1 (heat shock protein 90 alpha family class B member 1)
- RPS11 (ribosomal protein S11)
- RPS13 (ribosomal protein S13)
- ANP32B (acidic nuclear phosphoprotein 32 family member B)
- KDM3A (lysine demethylase 3A)
- RPL15 (ribosomal protein L15)
- NAP1L1 (nucleosome assembly protein 1 like 1)
- APP (amyloid beta precursor protein)
- PKM (pyruvate kinase M1/2)
- RPL18 (ribosomal protein L18)
- RPL7A (ribosomal protein L7a)
- RPS25 (ribosomal protein S25)
- RPL7 (ribosomal protein L7)
- RPS16 (ribosomal protein S16)
- RPS29 (ribosomal protein S29)
- RPL37A (ribosomal protein L37a)
- RLF (RLF zinc finger)
- RTN4 (reticulon 4)
- LUC7L3 (LUC7 like 3 pre-mRNA splicing factor)
- RPL17-C18orf32 (RPL17-C18orf32 readthrough)
- NPEPPS (aminopeptidase puromycin sensitive)
- EEF2 (eukaryotic translation elongation factor 2)
- GNAS (GNAS complex locus)
- ATP1B1 (ATPase Na+/K+ transporting subunit beta 1)
- RPL8 (ribosomal protein L8)
- KMT2E (lysine methyltransferase 2E (inactive))
- RPL36 (ribosomal protein L36)
- MYL12B (myosin light chain 12B)
- ZFP36L1 (ZFP36 like 1 zinc finger CCCH-type)
- SLC25A36 (solute carrier family 25 member 36)
- RPS10 (ribosomal protein S10)
- PDIA3 (protein disulfide isomerase family A member 3)
- CTNNB1 (catenin beta 1)
- RPS23 (ribosomal protein S23)
- WAC (WW domain containing adaptor with coiled-coil)
- H3-3B (H3.3 histone B)
- NCKAP1 (NCK associated protein 1)
- NOP58 (NOP58 ribonucleoprotein)
- EIF5B (eukaryotic translation initiation factor 5B)
- DSTN (destrin, actin depolymerizing factor)
- RPS15 (ribosomal protein S15)
- ELF3 (E74 like ETS transcription factor 3)
- PRRC2C (proline rich coiled-coil 2C)
- RPS27 (ribosomal protein S27)
- AP2B1 (adaptor related protein complex 2 subunit beta 1)
- FXR1 (FMR1 autosomal homolog 1)
